dropropizine-5531
Homo sapiens, Harmonizome dataset CMAP Signatures of Differentially Expressed Genes for Small Molecules

Set type: small molecule perturbation
Association: gene-small molecule associations by differential expression of gene following small molecule perturbation
Measurement: gene expression by microarray

Increased expression (100):
OSMR SLC47A1 FZR1 CYLD CNN1 TFAP2B COL13A1 APBA2 EDRF1 TRAV8-3 DCTN2 RPL10L INPP4A POFUT1 INPP5B BRF1 ENTPD1 TTLL3 UTP18 IL11 SPRED2 MAP3K6 PSG9 PCDHB3 RPS9
STX1A PPP3R1 ADCY2 PRDM16 XRCC4 LIME1 LMNB1 NTRK3 ARID4B ARG1 VCAN PIP5K1A SLC24A2 ELOVL2 VAV2 KLHL25 GPRASP1 NMT1 PLA2G5 MINDY3 CEACAM4 SPON1 MFAP5 PRB1 IFT38
MAX SNRK LRRC61 PLEKHO2 SIDT2 LAMA2 BMP15 NEURL1 VIP POU4F2 C3orf18 EVA1B CPA4 PTGDS SLC8B1 UTP14A COL4A3 PIGC AP1S1 CACNA1D CDC42 MAP2K7 TBL1X NR3C1 ATG10
HP1BP3 H1-5 DIXDC1 C2orf68 EMSY GNL3LP1 H1-4 HIRA MERTK LRP6 HSPG2 ACRV1 APAF1 PHF7 KCND3 BAX ALOX12 MVK TFEB CDK10 KRT17 DGCR5 BTD INPP5K PLPP3

Decreased expression (98):
- ABI3BP (ABI family member 3 binding protein)
- ACOT8 (acyl-CoA thioesterase 8)
- ADAP2 (ArfGAP with dual PH domains 2)
- ALKBH4 (alkB homolog 4, lysine demethylase)
- ANKRD13C-DT (ANKRD13C divergent transcript)
- ARID3B (AT-rich interaction domain 3B)
- ASCC2 (activating signal cointegrator 1 complex subunit 2)
- ASPHD1 (aspartate beta-hydroxylase domain containing 1)
- ASRGL1 (asparaginase and isoaspartyl peptidase 1)
- ATP8B2 (ATPase phospholipid transporting 8B2)
- BATF (basic leucine zipper ATF-like transcription factor)
- BCL9 (BCL9 transcription coactivator)
- CAPN5 (calpain 5)
- CDC37 (cell division cycle 37, HSP90 cochaperone)
- CENPO (centromere protein O)
- CERK (ceramide kinase)
- CHST8 (carbohydrate sulfotransferase 8)
- CLCN5 (Cl-/H+ antiporter 5)
- CLEC4E (C-type lectin domain family 4 member E)
- CLSPN (claspin)
- DCAF13 (DDB1 and CUL4 associated factor 13)
- ELSPBP1 (epididymal sperm binding protein 1)
- ERMAP (erythroblast membrane associated protein (Scianna blood group))
- EXOC2 (exocyst complex component 2)
- F2R (coagulation factor II thrombin receptor)
- FBXL15 (F-box and leucine rich repeat protein 15)
- GABRB2 (gamma-aminobutyric acid type A receptor subunit beta2)
- GBP2 (guanylate binding protein 2)
- GIT1 (GIT ArfGAP 1)
- GMEB1 (glucocorticoid modulatory element binding protein 1)
- GPRASP3 (G protein-coupled receptor associated sorting protein family member 3)
- GSTCD (glutathione S-transferase C-terminal domain containing)
- GTF2A1 (general transcription factor IIA subunit 1)
- GTF2F2 (general transcription factor IIF subunit 2)
- HPSE (heparanase)
- IL17RA (interleukin 17 receptor A)
- INPP5E (inositol polyphosphate-5-phosphatase E)
- JUNB (JunB proto-oncogene, AP-1 transcription factor subunit)
- KCNF1 (potassium voltage-gated channel modifier subfamily F member 1)
- KCNQ3 (potassium voltage-gated channel subfamily Q member 3)
- KLF2 (KLF transcription factor 2)
- LAX1 (lymphocyte transmembrane adaptor 1)
- LMBR1L (limb development membrane protein 1 like)
- MTNAP1 (mitochondrial nucleoid associated protein 1)
- MUL1 (mitochondrial E3 ubiquitin protein ligase 1)
- MYL5 (myosin light chain 5)
- NES (nestin)
- NKAIN1 (sodium/potassium transporting ATPase interacting 1)
- NOL6 (nucleolar protein 6)
- NUDT6 (nudix hydrolase 6)
- OGDH (oxoglutarate dehydrogenase)
- PCDHGB5 (protocadherin gamma subfamily B, 5)
- PDGFRL (platelet derived growth factor receptor like)
- PIK3R5 (phosphoinositide-3-kinase regulatory subunit 5)
- PITX2 (paired like homeodomain 2)
- PLCB3 (phospholipase C beta 3)
- POM121 (POM121 transmembrane nucleoporin)
- PREX2 (phosphatidylinositol-3,4,5-trisphosphate dependent Rac exchange factor 2)
- PRKACG (protein kinase cAMP-activated catalytic subunit gamma)
- PRSS22 (serine protease 22)
- RAB4B (RAB4B, member RAS oncogene family)
- RANGRF (RAN guanine nucleotide release factor)
- RHPN1-AS1 (RHPN1 antisense RNA 1)
- RNF122 (ring finger protein 122)
- RNF25 (ring finger protein 25)
- ROM1 (retinal outer segment membrane protein 1)
- RPGR (retinitis pigmentosa GTPase regulator)
- SCMH1 (Scm polycomb group protein homolog 1)
- SEMA4D (semaphorin 4D)
- SGTA (small glutamine rich tetratricopeptide repeat co-chaperone alpha)
- SLC12A9 (solute carrier family 12 member 9)
- SPACA9 (sperm acrosome associated 9)
- SPINK4 (serine peptidase inhibitor Kazal type 4)
- SPRY2 (sprouty RTK signaling antagonist 2)
- SRPX (sushi repeat containing protein X-linked)
- ST3GAL5 (ST3 beta-galactoside alpha-2,3-sialyltransferase 5)
- TCTN1 (tectonic family member 1)
- TGFBR3 (transforming growth factor beta receptor 3)
- TMC7 (transmembrane channel like 7)
- TNFSF13 (TNF superfamily member 13)
- TNFSF9 (TNF superfamily member 9)
- TPST2 (tyrosylprotein sulfotransferase 2)
- TRABD (TraB domain containing)
- TRPV1 (transient receptor potential cation channel subfamily V member 1)
- TSPAN1 (tetraspanin 1)
- TUBA3C (tubulin alpha 3c)
- VAV1 (vav guanine nucleotide exchange factor 1)
- VCPIP1 (valosin containing protein interacting protein 1)
- VWA1 (von Willebrand factor A domain containing 1)
- WDR19 (WD repeat domain 19)
- XK (X-linked Kx blood group antigen, Kell and VPS13A binding protein)
- ZFHX2 (zinc finger homeobox 2)
- ZNF141 (zinc finger protein 141)
- ZNF365 (zinc finger protein 365)
- ZNF446 (zinc finger protein 446)
- ZNF623 (zinc finger protein 623)
- ZNF804A (zinc finger protein 804A)
- ZNHIT2 (zinc finger HIT-type containing 2)
